Gene set: RP11-417E7.1-ASO_G0223485_AD_06-DEGs
Species: Homo sapiens
Database: Enrichr library FANTOM6 lncRNA KD DEGs
Set type: genes differentially expressed after knockdown, knockout, mutation or overexpression of the named gene
Resource: https://fantom.gsc.riken.jp/6/

Up-regulated or higher (11):
LINC00910, LOC124900469, MIR4653, RPL18AP3, RPL27AP6, RPL7AP6, RPSAP54, SNORD18B, SNORD34, SNORD36B, WDR74
